Organism: Homo sapiens
Source: Harmonizome dataset Carcinogenome Chemical Perturbation Carcinogenicity Signatures
Set type: small molecule perturbation
Association: gene-small molecule perturbation associations by differential expression of gene following small molecule perturbation
Measurement: gene expression by L1000 assay

Increased expression (29):
- CARMIL1 (capping protein regulator and myosin 1 linker 1)
- UBQLN2 (ubiquilin 2)
- RPP38 (ribonuclease P/MRP subunit p38)
- P4HTM (prolyl 4-hydroxylase, transmembrane)
- ST3GAL5 (ST3 beta-galactoside alpha-2,3-sialyltransferase 5)
- CHN1 (chimerin 1)
- SSBP2 (single stranded DNA binding protein 2)
- PRR15L (proline rich 15 like)
- ALDOC (aldolase, fructose-bisphosphate C)
- GPER1 (G protein-coupled estrogen receptor 1)
- GARRE1 (granule associated Rac and RHOG effector 1)
- VGLL4 (vestigial like family member 4)
- MAP3K4 (mitogen-activated protein kinase kinase kinase 4)
- TIMM17B (translocase of inner mitochondrial membrane 17B)
- GATA3 (GATA binding protein 3)
- HEBP1 (heme binding protein 1)
- GPATCH8 (G-patch domain containing 8)
- TBP (TATA-box binding protein)
- LMBRD1 (LMBR1 domain containing 1)
- SCYL3 (SCY1 like pseudokinase 3)
- CCNF (cyclin F)
- ICAM1 (intercellular adhesion molecule 1)
- SPCS1 (signal peptidase complex subunit 1)
- MAGEH1 (MAGE family member H1)
- RRS1 (regulator of ribosome synthesis 1)
- VPS28 (VPS28 subunit of ESCRT-I)
- TCIM (transcriptional and immune response regulator)
- POLE2 (DNA polymerase epsilon 2, accessory subunit)
- MKRN2 (makorin ring finger protein 2)

Decreased expression (30):
DNM1L, LDHD, HSD17B11, CDC25B, NT5DC2, TUBB6, TLCD3A, RFC2, HMGCS1, ATP6V1D, ZMIZ1, HSPA8, HMG20B, OXA1L, WASHC4, AZGP1, PSMD2, FIS1, RSU1, POLR2J3, ST6GALNAC2, TXNRD1, TATDN2, DNAJC2, OGDHL,
PSMB10, GUF1, VTI1B, HIF1A, IL17B

Gene list: CRCGN008_HEPG2_24H:L06
methyl methacrylate 1.22 um perturbation at 24 h in HEPG2 (Carcinogenome)
